LJP005 HT29 24H-dasatinib-0.37
Homo sapiens, Enrichr library LINCS L1000 Chem Pert

Set type: genes differentially expressed after treatment with a drug or compound
Resource: https://clue.io/

Up-regulated or higher (105):
SH3YL1, AMACR, HNMT, MXI1, PROM1, SQOR, TACSTD2, DEFB1, SESN1, MGP, CAST, ACOX2, ARL6IP5, LYN, FOXO4, A2M, QARS, PDZK1IP1, LYZ, CD24, TMT1A, S100A11, NOP53, RNF130, SYNM,
CRYL1, NMRK1, PTPRK, FOXO3, MYH11, SLC4A4, VWA5A, SOX4, TSC22D3, CAT, VAT1, GOLGA8H, SELENOP, KANK1, KLHL9, NUPR1, LCN2, LGMN, CAPG, PNRC1, SAT1, EIF4B, TUBA1A, TGFBI, MAN1C1,
ERBB3, RARRES1, MVP, KRT7, GABRP, CD163, GLUL, PDLIM1, MAF, F13A1, CRYAB, TOX3, ORAI3, TRIM2, SH3BGRL, YPEL5, TSPAN8, HSD17B4, RPS4Y1, RFX5, PBXIP1, ZHX2, FAM13A, CDH1, TSPYL5,
SRPX, SERPINB1, GSN, WDTC1, EPCAM, IGBP1, PDCD4, VAMP8, HBB, ALDH1A1, GPNMB, RBM47, IDS, PTN, DUSP3, APOD, ABHD6, IFITM1, RAB40B, NDRG2, IFI27, DARS1, LGALS3, TCTA, RNASE1,
KRT6B, CTSB, QPCT, IGFBP7, ANXA4

Down-regulated or lower (46):
ATAD2 DUSP5 CDC45 EIF1AX FOSL1 FJX1 POLE2 HPRT1 RRM2 DTL RFC3 BLMH CHEK1 CDK1 PNO1 ADM XIST MCM10 EIF5A CDKN3 CCNE2 RRP15 TIPIN OIP5 PBK
CDC7 YKT6 CTNNAL1 CCNA2 SRM GINS2 TIMM9 FEN1 CDC6 NPR3 CDC25A DONSON PRIM1 CENPU MAD2L1 CCDC86 LPL SHCBP1 SKP2 BTG3 TIMP3
